# Indomethacin-12 mg/kg in Water-Rat-Liver-1d

Organism: Rattus norvegicus
Source: Enrichr library DrugMatrix
Set type: genes differentially expressed in rat or human cells and tissues after a compound
Resource: https://ntp.niehs.nih.gov/drugmatrix/

Up-regulated or higher (277):
A2m, Aadat, Aasdhppt, Acaa1b, Acaa2, Acox1, Acsl4, Adamts1, Adora3, Afg3l2, Agt, Akap4, Akr7a3, Alb, Amacr, Amfr, Ammecr1l, Apcs, Apoa2, Apoa5, Apoe, Araf, Arf4, As3mt, Asgr1,
Asgr2, Tat, Atf3, Atp5f1a, Atp6v0b, Atp6v1f, Bcap31, Bri3, Bsg, Btf3, Btg2, C1h11orf98, C1qc, C3, C4bpa, C4bpb, C5h1orf210, C9, Capn15, Ccl22, Ccl6, Cd63, Cdv3l1, Cebpd, Chac1,
Chchd3, Chmp5, Churc1, Ciao2b, Cib1, Cisd1, Clta, Clu, Comt, Cope, Cops4, Cp, Cpt1a, Creld2, Cstb, Ctla2a, Ctsh, Cxcl1, Cycs, Cyp2e1, Cyp51, Cyp7a1, Ddx42, Decr1, Dennd5a,
Depp1, Dram2, Dusp11, Dusp7, Eef1b2, Ehhadh, Lbp, Eif3h, Eif4a1, Eif4e2, Emc3, Enc1, F10, F5, Faap24, Fabp1, Farsb, Fetub, Fgb, Fkbp11, Fmo5, Fos, Fth1, Gadd45a, Gars1, Gc,
Gck, Gda, Glod5, Glul, Gmppa, Gnpnat1, Grpel1, Gsr, Gsta2, Gsta3, Hacl1, Hadh, Hao2, Havcr1, Hdip1, Herpud1, Hhex, HIAT1, Hmgcr, Hmox1, Hpn, Hsd17b2, Hspe1, Ibsp, Icam1,
Idi1, Ifrd1, Il1a, Itih4, Jade1, Jun, Kcnt1, Kdelr1, Klf6, Klf9, Kmt2b, Lamtor2, Lcn2, Lrp11, Lsm5, Luc7l2, Lurap1l, Mag, Manf, Mat2b, Mbl1, Mfsd2a, Mgmt, Mpc1, Mrpl18,
Mrps12, Mrps25, Mrps33, Msmo1, Ndufb10, Ndufb5, Ndufb7, Ndufs2, Ndufv2, Nipsnap3a, Nlgn2, Nme2, Npc2, Npm1, Nr0b2, Nrep, Nupr1, Orm1, Pabir1, Pacc1, Park7, Pbld1, Pcbp1, Pck1, Pdia5,
Pecr, Pemt, Per1, Pfdn5, Pigr, Plpp5, Pnpla2, Pc, Popdc2, Prdx4, Proc, Psenen, Psmb10, Psmb4, Ran, Rbbp7, Rbis, Rbp1, Rcl1, RGD1565157, Rida, Rnase4, Rpl12, Rpl23, Rpl29,
Rpl35a, Rpl39, Rps17, Rps19, Rps20, Rps6, Rps8, Rpsa, S100a9, Sc5d, Scn4a, Scp2, Sdf2l1, Sds, Sec11a, Sec11c, Selenof, Selenoh, Serpina11, Serpina3n, Serpina7, Sert1, Skap2, Slc10a1, Slc25a25,
Slc25a30, Slc38a2, Slc38a3, Smad5, Snx5, Sod2, Son, Sorbs1, Sqor, Srm, Srsf11, Ssr2, Stap2, Stat3, SULT1C1, Sult1e1, Sult2a1, Tacr1, Tarbp2, Tbca, Tceal8, Tceal9, Tcp1, Tfg, Tgoln2,
Thada, Timm10, Tm4sf4, Tmed10, Tmed2, Tmem150a, Tmem248, Tmem256, Tnfrsf9, Tram1, Trappc13, Tyrobp, Ube2b, Ube2v2, Ufsp2, Ugdh, Ugp2, Use1, Vegfa, Vmp1, Ywhah, Zc3h15-ps3, Zeb1, Zfand6, Zfp330,
Zfp36

Down-regulated or lower (323):
Nit2 Acp2 Pon2 Maob Pmvk Serpind1 Prodh2 Uox Pdia4 Akr1a1 Macroh2a1 Txn1 Cideb Echs1 Pgrmc1 C17h6orf62-ps1 Dgat2 Acads Sod1 Gdi2 Scarb1 Arap1 C13h1orf115 Lamp1 Nfib
Acyp1 Prodh1 Serpina3c Slc19a2 Arpc1a Tbce RT1-Da Slc22a7 Acsl1 Psmg1 Map2k5 Plbd2 CES5 Itih3 Ca3 Cyp3a18 Sec22b Trappc1 Rnf8 Tmem126a Osgin1 Aldh3a2 Cmtr1 Eif5 Pon1
Clp1 Psmd11 Cth Mrps16 Nrbp2 Ubqln1 Dhtkd1 Ldhal1 Ip6k1 Ephx2 Haao Mgat3 Tubb4b Trap1 Hprt1 Fahd2a Cyp3a23-3a1 Rab29 Nme3 Cbs Laptm4b Gnmt Bckdhb Vtn Lypla2
Akr1d1 Acss2 Fbxo9 Nnt Tle5 Calm2 Adh1c Mtch2 Slc22a18 Gbe1 Reln Ppa1 Fh Os9 Enpp3 LOC100125365 HSD3B Urah Bkgd Bmal1 Slc40a1 Mgst1 Kcna2 Ppp1r3c Zfp36l1
Rrp7a Etf1 Akr1c14 G0s2 S100a16 Mgat2 Cyp2c22 LOC302085 Cyp2a2 Tspan31 Uqcrc2 Ahcy Lyar Trnt1 Ceacam9 Ftcd Pfkfb1 Itpa Canx Atp5mc2 Acly Carhsp1 Otc Ddc Ctsc
Aif1 Atp5mc3 P4hb Nap1l4 Mif Znrf1 Abhd8 Copz1 Dpys Mogs Kank1 Pnp Xpo7 Anpep Cyp2c6 Mdh2 Mrpl15 Papss2 Psmd2 Cmbl Sparc Atp5pb Myh9 Slc22a1 Slco1a1
Nit1 Uso1 Lhpp Wbp2 Emc10 Slc37a4 Litaf Gjb1 Pgam1 Gstt3 Cyp4f6 Gstm1 Copb2 Plg Ndufa5 Hal Ghdc Apoc1 Selenop Psmb3 Lcat Rcbtb2 Hsd17b12 Pttg1ip Cxxc5
G6pc1 Prkd3 Insig2 Khk Kmo Ivd Nek7 Cpb2 Fbxw5 Tln2 Rnf10 Fcgrt Cyp2f4 Dhrs3 Clpx Pnrc1 Serpina3m Spp2 Marchf6 Acox2 Aox1 Cox5a Cyp2c11 Acadl Ttn
RGD1565889 Sdhb Dab2ip Asic3 Tspan12 Gucy1b2 Abi1 Pdia3 Ctdsp1 Nipsnap1 Ccdc47 Wfdc2 Tgm2 Tfrc Mal2 Pccb RGD1564906 Fasn Fah Hspa5 LOC120101643 Plcg1 Septin9 Cd302 Srd5a1
Abhd14b Ncln Kynu Dpp4 Hrg Sigmar1 Rpl32 Ttc13 Ppif Pitpnb Selenbp1 Mpp1 Tmem53 Ndufb8 Gclc Abcc6 Pxmp2 Gk Tmem176a Fam120a Rbm8a Fbp1 Serp1 Prdx2 Cuta
Stt3b Atp5mc1 Aifm1 C18h18orf32 Ethe1 Prdx1 Nfe2l2 Cd14 Inhbe Tsc22d1 Cavin3 Tmem205 Gckr Katnbl1 Ephx1 Med11 Gamt Ceacam1 Stac3 Tpt1 Slc66a2 Pah Hsd3b7 Anapc5 Pgap6
Azgp1 Eif4g2 Cd74 Cxcl12 Nptxr Avpr1a Baat Adi1 Nr1h3 Rps15 Sumo3 Nt5e Tmbim6 Hmgn1 Vamp4 Tst Acat1 Ldha Mrpl16 Ndufb11 Ei24 Psme1 Dmgdh Notch2 Sdc2
Sptbn1 Yipf1 Fmo1 Lrp1 Rarres2 Tollip Cdc50a Nedd4 Arhgef19 Atp5f1c Auh Vkorc1 Parp16 Apoa1 Shmt2 Osbpl9 Cyp1a2 Atp5po Mtarc2 Coa5 Serpini2 Rab38 Hibadh
